# LJP008 MCF7 24H-(-)-JQ1-0.04

Organism: Homo sapiens
Source: Enrichr library LINCS L1000 Chem Pert
Set type: genes differentially expressed after treatment with a drug or compound
Resource: https://clue.io/

Up-regulated or higher (59):
LAPTM4B, FZD7, PI3, CAPN1, KIZ, HPGD, SLC4A4, MAGEA6, CRELD2, CTSA, CLC, SIRPA, SPINK1, CXCL8, TM9SF3, SHB, RIN2, DNAJB6, YTHDF1, SLC7A11, SLC26A2, LTF, SPARC, PLTP, SNAI2,
NQO1, TUBB2A, ARL4C, SPP1, TNS3, CTSZ, TSPAN8, TCN1, SERPINA1, PER3, VDAC1, SNX7, SPTBN1, MAGEA3, MMP9, HMGCS2, GATM, DNMT3B, TGFBR3, NXN, TFPI2, PXMP2, SOX9, AKR1B10, TOB1,
DSTN, GPX3, ID1, COL3A1, F3, CPE, LAMA3, HOXC6, H2BC8

Down-regulated or lower (39):
ACSL1, ALCAM, ALOX5, AQP3, BASP1, CCND2, CD9, CDH2, CHMP4A, CKB, CNDP2, CXADR, CYB5A, DDX3Y, EFHD1, EIF1AY, FAM13A, HMGN4, HSPH1, ICAM2, IGHM, ISOC1, KRT13, KRT7, LAMP3,
MAN1A1, MDFIC, MSMO1, MTERF3, NEDD9, PCP4, REXO2, RNH1, S100A6, SAP30, TLR4, TMSB15A, TRIM22, VSNL1
